MCF7 MC1568 10NM 24H
Homo sapiens, Enrichr library Sciplex Drug Perturbation Signatures 2025

Set type: genes differentially expressed after treatment with a drug or compound
Resource: https://jaspar.elixir.no/

Up-regulated or higher (498):
ABHD12, ABHD2, ABR, ACBD3, ACER3, ACTN4, ACTR3B, ADCY5, ADCY8, ADCY9, AFDN, AFF4, AFG3L2, AFMID, AGAP3, AGPAT3, AGR2, AHCYL2, AKAP10, ALG8, ANKMY1, ANO6, APPBP2, ARHGAP12, ARIH1,
ARIH2, ARL15, ARMC1, ARMC9, ASAP1, ASF1B, ATP1B1, ATP2B1, ATP6V0B, ATP6V1A, ATP6V1C1, ATP8B1, ATP9A, ATXN7, AURKAIP1, AXIN1, BABAM2, BASP1, BCL2L1, BLM, BRD10, BRIP1, BSG, BTBD7, BTF3L4,
CALCR, CALM1, CANX, CASP8AP2, CCDC125, CCDC47, CCDC83, CCT2, CCT4, CCT5, CDC42, CELSR1, CHD1, CHKA, CHRNA5, CIZ1, CLDN4, CLSTN1, CLU, CNKSR3, CNNM4, CNOT6L, COBL, COBLL1, COL4A5,
COP1, COX6A1, CRAMP1, CREB3L2, CST3, CTNND2, CUX1, CYRIB, DCDC2, DCPH1, DCUN1D4, DDX50, DDX56, DENND4C, DGKE, DHX57, DICER1, DIP2A, DIP2C, DLGAP4, DNA2, DNMT1, DOCK1, DOCK5, DOP1B,
DSTN, DTNA, DYNC1H1, ECE1, ECPAS, EDA, EFNA5, EIF2AK2, EIF2B3, EIF4G3, ELL, ELOF1, ELP4, EMC3, EMC8, EMP2, EPB41L1, EPHA4, EPHA6, EPS15L1, ERBB4, ERBIN, ERC2, ERP44, ESR1,
EVL, EXOC5, FAM168A, FAM193B, FAM91A1, FANCA, FANCC, FANCM, FLNB, FMN1, FNBP4, FOXK2, FUT8, FYTTD1, FZR1, GAPDH, GATAD2A, GATAD2B, GDNF, GIPC1, GLRA3, GLYR1, GMCL1, GOLPH3, GPR137C,
GPRC5A, GRAMD1A, GRB2, GSN, GSPT1, GTF2IRD1, GULP1, GUSB, H1-10, HABP4, HACD1, HERC1, HERC4, HIBADH, HIPK2, HIVEP3, HM13, HOMER2, HOOK2, HPCAL1, HSPA9, HSPB1, IFI6, ILRUN, IRS1,
ITGA3, ITGAV, JARID2, KANK2, KANSL1, KANTR, KAT6B, KATNIP, KAZN, KCMF1, KDELR1, KDM4B, KDM4C, KDM5C, KDM6A, KIF21A, KIF2A, KLHL22, KRT13, KRT18, LARGE1, LARP4B, LBR, LDLRAD4, LGALS3,
LIMD1, LIN9, LLGL2, LMBR1, LMX1B, LNPEP, LNX2, LONP1, LPCAT3, LPP, LRPPRC, LTO1, MACF1, MACROD2, MAP3K13, MAP3K2, MAP4, MAP4K5, MAP7, MAPK10, MARCHF3, MARCHF5, MARVELD3, MAST4, MBNL3,
MDGA2, MDK, MED12, MED12L, MEIS1, METRNL, MICU1, MICU2, MLLT10, MMAB, MMGT1, MORC2, MPHOSPH9, MPZL3, MROH1, MRPL13, MRPL19, MRPL30, MRPS21, MSI2, MYO10, MYOF, NAA25, NBPF15, NCAM2,
NCAPG2, NDUFAF6, NEMP1, NFAT5, NFATC2IP, NFX1, NIPA1, NOC2L, NOL10, NOS1AP, NPAT, NR2F2, NR3C1, NR6A1, NRCAM, NRG3, NRP1, NSMAF, NSMCE2, NT5C, NT5C2, NT5DC1, NUCKS1, NUDCD3, NUFIP1,
NUP160, NUP88, OAS3, OCLN, OLA1, OPHN1, OSBPL10, OSGIN2, OXSR1, PACS1, PARP12, PATJ, PAXBP1, PBX3, PCDH7, PCDHB16, PCNT, PCSK6, PCYOX1, PDS5A, PFKP, PFN2, PHACTR2, PHKA2, PI4KA,
PIGL, PIK3C2B, PIK3CA, PIP5K1A, PIR, PLXNB2, PMEPA1, POLR1B, PPFIA1, PPIB, PPM1L, PPME1, PPP2R5C, PPP2R5E, PRAG1, PRDX2, PRDX4, PRKCA, PRKCE, PRKD2, PRMT1, PRPF8, PRSS23, PSD3, PSD4,
PSEN1, PSMA5, PSMD6, PSMD8, PSME4, PSMF1, PTK2, PTMS, PTPN12, PTPRG, PTTG1IP, PUM1, PUS7, RAB11FIP1, RAB6A, RAD9A, RASSF8, RBL1, RBM6, RCC1L, RERE, REV3L, RFC3, RLF, RMND1,
RNF216, RNF38, RNFT2, RPL22, RPL39, RPN2, RPS16, RPS17, RPS29, RPS6KB1, RRAS2, RTN3, SAMTOR, SBNO1, SCD, SCFD1, SCMH1, SCUBE2, SEC16A, SEC23IP, SEMA3C, SERINC5, SETD5, SFXN1, SGMS1,
SH3RF1, SHISA5, SHISA9, SIMC1, SIPA1L3, SKIC3, SLC23A1, SLC24A3, SLC25A29, SLC26A2, SLC29A2, SLC2A6, SLC38A10, SLC39A11, SLC4A7, SMAD3, SMARCA4, SMIM14, SNX14, SPAG9, SPIRE1, SPOP, SPRED2, SPTBN1, SPTSSB,
SQLE, SRPK2, SRSF3, SRSF7, SSH2, ST14, ST3GAL3, ST6GALNAC2, ST8SIA6, STARD7, STAT3, STC2, STK24, STRBP, STX1A, SUCLG2, SUCO, SUFU, SUN1, SUPT3H, SUPT4H1, SYAP1, SYCP2, SYNGAP1, SYTL2,
TAF1, TAF3, TANC2, TAX1BP1, TBC1D5, TCFL5, TENT2, TEX14, TIAM1, TIPARP, TJP1, TMEM267, TMEM59, TNFRSF12A, TNFRSF21, TOGARAM1, TPM3, TRAPPC8, TRIM33, TRIM37, TRIP4, TSC22D2, TTC23, TTI1, TTL,
TUBD1, UBA6, UBE2G1, UBL4A, UBN1, UBP1, UBR5, UGCG, UGDH, ULK2, URI1, USP15, USP36, VAV3, VCL, VMP1, VPS13B, VWA8, WAC, WAPL, WIPF1, WNK1, WWOX, XKR6, XPO1,
XPO7, XRCC2, XRCC3, XRCC5, YEATS2, YLPM1, YWHAQ, YWHAZ, ZBTB11, ZBTB35, ZBTB7A, ZFAND3, ZFYVE28, ZNF195, ZNF212, ZNF280D, ZNF407, ZNF644, ZNF710, ZNF718, ZNF721, ZNRF3, ZXDC

Down-regulated or lower (499):
AAGAB, ABCA5, ACBD6, ACSL3, ACTG1, ACTN1, ACVR1, ACYP2, ADCY1, ADGRV1, ADNP, AGAP1, AHNAK, AK1, AKAP11, AKAP9, AKR7A2, AMZ1, ANAPC16, ANKLE2, ANKRD11, ANKRD12, ANKRD17, ANO10, ANP32A,
AP1G1, APBB2, APOD, ARB2A, AREG, ARHGAP10, ARHGAP26, ARHGAP35, ARPC2, ARPC5L, ARSD, ASH1L, ASXL1, ATAD2, ATE1, ATG10, ATP13A3, ATP1A4, ATP2B4, ATP6AP1, ATRNL1, ATRX, ATXN7L1, AUTS2, BAZ1B,
BAZ2B, BCAS4, BCCIP, BCL2, BDP1, BIRC6, BPTF, BRD3, BRD4, BUB1B, CAPZB, CBFA2T3, CBL, CBR4, CCND1, CCNI, CCSER1, CCT3, CD63, CDK19, CDV3, CDYL, CELSR2, CERS6, CERT1,
CHCHD2, CHSY1, CHTOP, CKAP5, CLDN3, CLIC1, CLIC4, CLPTM1, CLPTM1L, CLTC, COA1, COG5, COG6, COPE, COX6C, COX8A, CRYBG1, CSDE1, CTCF, CTPS2, CTSD, CUEDC1, CUL3, CYB561, DAD1,
DCAF1, DCP2, DDAH1, DDB2, DDX17, DDX46, DENR, DEPTOR, DGKD, DIAPH1, DIP2B, DLC1, DNAAF9, DNAJC1, DOCK6, DPY19L4, DSCAM, DSPP, DST, DTD1, DTNB, EEF2, EIF3B, EIF3E, ELP2,
EMCN, ENOSF1, EP300, EPB41L5, EPRS1, ERBB3, ESRP1, ETFA, EXOC3, FAF1, FAM117B, FAM120B, FAU, FBP1, FBXL17, FER, FGF12, FHIT, FNBP1L, FOXO1, FRMD4A, FTO, GABPB2, GALNT10, GNA12,
GNAQ, GNAS, GNB1, GNPDA1, GOLGA4, GOLGB1, GPX4, GRN, GSTK1, GTF3C2, GTF3C4, H2AZ1, H3-3B, HDAC8, HDGFL3, HDLBP, HELLS, HEXB, HIP1, HLCS, HMGN1, HNRNPA1, HNRNPA2B1, HNRNPLL, HNRNPU,
HNRNPUL1, HP1BP3, HS6ST3, ICA1, IDI1, IGBP1, IGF1R, IGFBP5, ILF3, INO80, INPP4B, IQANK1, IQCE, IQGAP1, ISG20L2, ITCH, ITGB4, ITPRID2, JUP, KHDRBS1, KIAA0232, KIF11, KIF16B, KIF5B, KLHDC10,
KLHL20, KMT2C, KMT5B, KRT19, KTN1, LARP1B, LATS2, LDLR, LDLRAD3, LEO1, LGALS3BP, LIMS1, LMNA, LOC112694756, LONRF2, LRBA, LRIF1, LRMDA, LRP1B, MAF1, MAGED2, MALRD1, MAML3, MAN1A1, MAP3K20,
MAP4K4, MAPK8, MAPRE1, MARK3, MB21D2, MBNL1, MBTD1, MCU, MDM2, MECP2, MED13, MED13L, MED29, MGMT, MIB1, MIS18BP1, MKI67, MLEC, MON2, MORF4L1, MPP2, MPZL1, MRFAP1, MRTFA, MSH2,
MTA3, MTCL2, MTPN, MYCBP2, MYH14, MYO6, MZT2B, NAALADL2, NCOA2, NCOA3, NDUFS1, NDUFS4, NDUFV3, NFIB, NHSL1, NLN, NME4, NOTCH2, NPAS3, NPNT, NRIP1, NSA2, NSD1, NT5C3A, NUFIP2,
NUP153, OGDH, OGFOD3, OSBPL9, PABPC1, PANK3, PAPOLA, PARD3B, PARD6B, PARP4, PBX1, PCBP2, PDPR, PFDN4, PFN1, PGLS, PGRMC1, PHB1, PHIP, PKN2, PKP4, PLEC, PLEKHA5, PLEKHA6, PLEKHF2,
PLK2, POTEF, PPIP5K2, PPM1D, PPM1G, PPM1H, PPP1CA, PPP1R13B, PPP3CA, PRICKLE2, PRKAR1A, PRMT2, PRNP, PRPF3, PRRC2B, PSMC5, PTBP3, PTEN, PTGES3, PTPN14, PTPN21, PTPRF, PXDN, PYGB, QKI,
QSER1, RAB1A, RAB22A, RAB2A, RAB30, RAB31, RABGAP1, RAD18, RANBP17, RAPGEF1, RB1CC1, RBFOX2, RBL2, RBM25, RBM47, RC3H2, RCOR1, RDH11, REEP3, REPS1, RHOBTB3, RMDN1, RNF130, RNF24, RPL13A,
RPL14, RPL19, RPL21, RPL27A, RPL3, RPL30, RPL35, RPL4, RPL5, RPL6, RPN1, RPRD2, RPS18, RPS2, RPS24, RPS27, RPS27A, RPS28, RPS3, RPS4X, RPS6, RPS6KA5, RPS7, RPS8, RTF2,
SACK1B, SAMD12, SARS2, SATB2, SCAMP2, SDC1, SDK1, SEC23A, SEC63, SECISBP2, SERF2, SERPINA3, SET, SFPQ, SGCG, SIL1, SINHCAF, SKIL, SLC19A2, SLC38A1, SLC39A6, SMARCC1, SMG1, SMG7, SMIM44,
SMURF1, SMURF2, SMYD3, SND1, SOS2, SOX4, SPG11, SPICE1, SPIDR, SPPL3, SRGAP1, SRGAP2, SRSF4, SSR1, STARD10, STMN1, SUMF1, SYNCRIP, SYNE2, SYT1, SYT10, TATDN1, TBC1D9, TBK1, TBL1X,
TENM3, TESK2, TET2, TFAP2C, TFDP2, TFF1, TFF3, TGOLN2, THRB, TIAM2, TIMELESS, TM7SF2, TMBIM6, TMED8, TMEM150C, TMEM184C, TMEM245, TMEM64, TMPRSS4, TMTC2, TOM1L1, TOMM20, TOP2A, TOP2B, TPR,
TPX2, TRAPPC9, TRIP12, TRMT2B, TRPM7, TRPS1, TSTD1, TTC28, TTC3, TUBA1B, TUBB, TUBB4B, TUG1, UACA, UBC, UBE2E2, UBE2H, UBE2K, UBL3, UBR3, UBTF, USP3, USP8, USPL1, UVRAG,
VAPB, VCP, VSIG10, WDPCP, WDR33, WIPF2, WWC1, XBP1, YAF2, YIPF2, ZC3H13, ZC3H14, ZDHHC12, ZER1, ZFHX3, ZFP36L1, ZHX2, ZMYND11, ZMYND8, ZNF217, ZNF33A, ZNF394, ZNRF1, ZYG11B
